# clobutinol

Organism: Homo sapiens
Source: Harmonizome dataset LINCS L1000 CMAP Chemical Perturbation Consensus Signatures
Set type: small molecule perturbation
Association: gene-small molecule associations by differential expression of gene following small molecule perturbation
Measurement: gene expression by L1000 assay

Increased expression (12):
EPHB2, PRKX, KCNH4, COQ8A, EGR1, SFRP5, ESPN, CEBPA, ELP6, TOMM34, GAB1, CASP6

Decreased expression (6):
IFNAR1, GPR19, MTMR8, ETNPPL, OR12D3, ACAT2
